CPC006 HA1E 24H-endo-iwr 1-10.0
Homo sapiens, Enrichr library LINCS L1000 Chem Pert

Set type: genes differentially expressed after treatment with a drug or compound
Resource: https://clue.io/

Up-regulated or higher (22):
- BBS4 (Bardet-Biedl syndrome 4)
- BCL7A (BAF chromatin remodeling complex subunit BCL7A)
- BTN3A3 (butyrophilin subfamily 3 member A3)
- CAMK2B (calcium/calmodulin dependent protein kinase II beta)
- CETN1 (centrin 1)
- CNNM3 (cyclin and CBS domain divalent metal cation transport mediator 3)
- ERN1 (endoplasmic reticulum to nucleus signaling 1)
- GADD45B (growth arrest and DNA damage inducible beta)
- NMT1 (N-myristoyltransferase 1)
- PLP1 (proteolipid protein 1)
- PLXNA1 (plexin A1)
- PPP1R17 (protein phosphatase 1 regulatory subunit 17)
- PRPF18 (pre-mRNA processing factor 18)
- RFPL2 (ret finger protein like 2)
- RNASEH2A (ribonuclease H2 subunit A)
- RPL18 (ribosomal protein L18)
- SIKE1 (suppressor of IKBKE 1)
- SLC22A1 (solute carrier family 22 member 1)
- SLC38A6 (solute carrier family 38 member 6)
- SOD2 (superoxide dismutase 2)
- SPINK2 (serine peptidase inhibitor Kazal type 2)
- SSTR3 (somatostatin receptor 3)

Down-regulated or lower (17):
AMDHD2, ARHGAP28, ARRB2, BATF, BLTP1, CARMIL1, DLEC1, DPYD, EPS8, GMFB, KLF3-AS1, NAXD, NOTCH1, NPBWR2, PCLAF, PSMD9, PTPN1
